CPC014 MCF7 6H-b4313-10.0
Homo sapiens, Enrichr library LINCS L1000 Chem Pert

Set type: genes differentially expressed after treatment with a drug or compound
Resource: https://clue.io/

Up-regulated or higher (167):
AASS, ACTG1, ADAM12, ADH5, AK2, AKAP8L, AKAP9, AKR1B1, ALDOB, AMZ2, ANKRD10, ANXA2P1, ANXA4, AOC4P, AP2S1, APEH, APOE, AQP1, ARG2, ARHGAP33, ARHGAP35, ART1, ASPHD1, ASRGL1, ATP10D,
ATP11A, ATP1A1, ATP2C1, ATP6V1E1, ATPAF2, AURKA, BAG4, BAP1, BBX, BHMT, BIN2, BMAL2, BSPRY, C11ORF48, C11orf71, C2orf42, C5, CACNA1B, CACNG5, CACYBP, CALM3, CASP6, CCDC59, CCL25, CCR9,
CD44, CDC40, CDC45, CDH3, CDHR1, CEACAM7, CENPI, CEP104, CHMP1B, CIAO3, CLN3, CNGB3, CNPY2, COG7, COPZ2, CRCP, CRKL, CSF3R, CTBP1, CYLD, DCTD, DDX23, DDX28, DICER1, DPYSL3,
DSG2, DUSP5, ECH1, EGFR, EIF1AX, ELAC2, EN1, EPOR, ERLIN1, ESR1, FAM107A, FAM149B1, FAM168B, FBXL12, FGF5, FNBP1, FOXC2, FOXJ2, GABRB3, GART, GCFC2, GLP2R, GLRX3, GPR22, GREM2,
GTF2E2, GYPA, GYPB, H2BC10, HCG4B, HCRT, HEMK1, HLA-C, HNF4G, HNRNPAB, HOMER2, HSP90B1, HSPH1, IDS, ISOC1, JPT2, JUN, KIRREL1, KLHL21, KXD1, LAP3, LOXL1, MAIP1, MAPK11, MBNL3,
MELK, MPIG6B, MYOZ2, NABP1, NALF1, NOP16, NREP, NUSAP1, OGFRL1, OR10H2, PANX1, PHGDH, PIP4K2C, PKP3, PLCB3, POU5F1P4, PPP3CA, PRCP, PTK2B, PTPN1, PWP1, REG1CP, RFC2, RITA1, SH3BP5,
SLC27A3, SLC35A1, SLC52A1, SMC1A, SPACA9, SPPL2B, STIMATE, SYNGR3, TCERG1, TGFB2, TLCD3A, TRIM13, UBE3B, UBQLN2, UTP14A, VWA7, ZNF586

Down-regulated or lower (83):
- DNAJB1 (DnaJ heat shock protein family (Hsp40) member B1)
- KCNJ16 (potassium inwardly rectifying channel subfamily J member 16)
- BAD (BCL2 associated agonist of cell death)
- HLA-DRA (major histocompatibility complex, class II, DR alpha)
- AFM (afamin)
- KBTBD11 (kelch repeat and BTB domain containing 11)
- ATP2A3 (ATPase sarcoplasmic/endoplasmic reticulum Ca2+ transporting 3)
- DNM2 (dynamin 2)
- PPIA (peptidylprolyl isomerase A)
- LPCAT4 (lysophosphatidylcholine acyltransferase 4)
- PSMB10 (proteasome 20S subunit beta 10)
- APMAP (adipocyte plasma membrane associated protein)
- MIR9-1HG (MIR9-1 host gene)
- GPD2 (glycerol-3-phosphate dehydrogenase 2)
- ANPEP (alanyl aminopeptidase, membrane)
- DSP (desmoplakin)
- IGSF3 (immunoglobulin superfamily member 3)
- GDF3 (growth differentiation factor 3)
- ADK (adenosine kinase)
- WHRN (whirlin)
- CD63 (CD63 molecule)
- ALDOC (aldolase, fructose-bisphosphate C)
- APRT (adenine phosphoribosyltransferase)
- CALM1 (calmodulin 1)
- DCP1A (decapping mRNA 1A)
- BCL6 (BCL6 transcription repressor)
- ETF1 (eukaryotic translation termination factor 1)
- CDY1 (chromodomain Y-linked 1)
- ASGR1 (asialoglycoprotein receptor 1)
- MSH6 (mutS homolog 6)
- CTTN (cortactin)
- ADCY9 (adenylate cyclase 9)
- ALDH7A1 (aldehyde dehydrogenase 7 family member A1)
- COPB2 (coat protein complex I subunit beta 2)
- EPB41L1 (erythrocyte membrane protein band 4.1 like 1)
- ENPP1 (ectonucleotide pyrophosphatase/phosphodiesterase 1)
- GABBR2 (gamma-aminobutyric acid type B receptor subunit 2)
- NAV2 (neuron navigator 2)
- ATP6V0C (ATPase H+ transporting V0 subunit c)
- TUBB6 (tubulin beta 6 class V)
- FFAR2 (free fatty acid receptor 2)
- TMEM230 (transmembrane protein 230)
- CCDC33 (coiled-coil domain containing 33)
- ACSF2 (acyl-CoA synthetase family member 2)
- PDE4DIP (phosphodiesterase 4D interacting protein)
- CNOT4 (CCR4-NOT transcription complex subunit 4)
- OAZ2 (ornithine decarboxylase antizyme 2)
- FEZ2 (fasciculation and elongation protein zeta 2)
- PRKCI (protein kinase C iota)
- CD3G (CD3 gamma subunit of T-cell receptor complex)
- GM2A (ganglioside GM2 activator)
- ERG28 (ergosterol biosynthesis 28 homolog)
- ARID3B (AT-rich interaction domain 3B)
- EYA2 (EYA transcriptional coactivator and phosphatase 2)
- GUSBP11 (GUSB pseudogene 11)
- CDKN2D (cyclin dependent kinase inhibitor 2D)
- CASP10 (caspase 10)
- GNG12 (G protein subunit gamma 12)
- PIGF (phosphatidylinositol glycan anchor biosynthesis class F)
- ALPL (alkaline phosphatase, biomineralization associated)
- CDC14B (cell division cycle 14B)
- DCAF8 (DDB1 and CUL4 associated factor 8)
- CDC14A (cell division cycle 14A)
- LAMP1 (lysosome associated membrane protein 1)
- KLHL35 (kelch like family member 35)
- LHX1 (LIM homeobox 1)
- ELK4 (ETS transcription factor ELK4)
- IL16 (interleukin 16)
- LPGAT1 (lysophosphatidylglycerol acyltransferase 1)
- RIGI (RNA sensor RIG-I)
- DNAJA2 (DnaJ heat shock protein family (Hsp40) member A2)
- EPOR (erythropoietin receptor)
- CTSE (cathepsin E)
- ALOX5AP (arachidonate 5-lipoxygenase activating protein)
- CPOX (coproporphyrinogen oxidase)
- ZNF274 (zinc finger protein 274)
- CD4 (CD4 molecule)
- WIPF2 (WAS/WASL interacting protein family member 2)
- CUL5 (cullin 5)
- CTNNA1 (catenin alpha 1)
- FAU (FAU ubiquitin like and ribosomal protein S30 fusion)
- DCPS (decapping enzyme, scavenger)
- CCDC40 (coiled-coil domain 40 molecular ruler complex subunit)
